Organism: Homo sapiens
Source: Enrichr library LINCS L1000 Chem Pert
Set type: genes differentially expressed after treatment with a drug or compound
Resource: https://clue.io/

Up-regulated or higher (37):
ARHGAP28, CACYBP, BATF, CCL25, CRY2, SLC38A6, CA12, DSG2, CLTA, SMC1A, CHRDL1, JUN, CLEC4A, ASGR2, EP400, EPN2, CENPS, PTK2B, CIZ1, CPNE6, NOTCH1, RNASEH2A, PLXNA1, SRGN, ATP11B,
CLPX, EDA, CDH3, DTL, SLC30A10, GHR, DLGAP1, CASP10, ADH5, NAXD, CBFA2T2, BLTP1

Down-regulated or lower (10):
NRAS, FKBP4, FGFR3, AMDHD2, TEAD3, NUS1P3, ZMIZ1, RECK, NOS3, MAPKAPK2

Set: CPC006 HT29 6H-cay10618-10.0
